Organism: Homo sapiens
Source: Enrichr library LINCS L1000 Chem Pert
Set type: genes differentially expressed after treatment with a drug or compound
Resource: https://clue.io/

Up-regulated or higher (6):
- LOXL1 (lysyl oxidase like 1)
- BLOC1S1 (biogenesis of lysosomal organelles complex 1 subunit 1)
- CRB1 (crumbs cell polarity complex component 1)
- HESX1 (HESX homeobox 1)
- EHD1 (EH domain containing 1)
- CASP6 (caspase 6)

Down-regulated or lower (16):
PLXDC1, IL22RA1, LETM1, NPAS2, CDC42, PPP1R14B, LSM14A, NOS3, CARMIL1, RFPL2, POU4F2, RPA1, CXCR5, AMDHD2, NPM1, GJB3

Gene set: CPC018 HT29 6H-auraptene-10.0
